Anethole trithione_NCI-H2030
Homo sapiens, Harmonizome dataset Tahoe Therapeutics Tahoe 100M Perturbation Atlas

Anethole trithione perturbation in NCI-H2030 cell line (Tahoe Therapeutics)

Set type: drug perturbation
Association: gene-drug perturbation associations by differential expression of gene following drug perturbation
Measurement: gene expression by RNA-seq

Increased expression (100):
GAPDH, MYH9, SMOC1, PABPC1, HSPA5, MCL1, ARIH1, BASP1, RPL3, FAM107B, HSP90AB1, HSP90B1, MKLN1, SPTBN1, TM4SF1, PHLDB2, EIF1, FNDC3B, PPP1R15A, APP, TPM3, SOD2, STC1, HYOU1, APLP2,
SFTPA2, FMNL2, PITPNC1, RAB1A, KYNU, HDAC9, PLOD2, RPL19, RPLP0, HSPA8, ABL2, RPS4Y1, MT1X, CALR, CCL5, PLEC, ANGPTL4, LAMC2, HNRNPA1, BRD2, RPL4, EIF4A1, COXFA4L3, NEDD4L, NRG1,
ZSWIM6, MYL6, EGR1, TNIP1, TBC1D8, RAB7A, MSN, SMAD2, NAP1L1, H1-2, PUM1, EEF2, ANKRD11, HLA-B, RFFL, LAMC1, ATP2B1, MACF1, RPL26, DOCK4, AKAP12, HNRNPC, FOS, CNOT1, COPA,
PRELID3B, JUN, TPI1, BNIP3L, ARHGAP26, TXNRD1, ZNF644, SYAP1, PARD3, ITGA2, SQSTM1, CLU, BMP6, MRTFA, RPL11, PTPRJ, H1-0, RPS12, TRA2A, H1-4, MAML3, KAT6B, AHNAK, P4HB, NOLC1

Decreased expression (100):
- HSP90AA1 (heat shock protein 90 alpha family class A member 1)
- VIM (vimentin)
- IGF2 (insulin like growth factor 2)
- CMIP (c-Maf inducing protein)
- SLC38A1 (solute carrier family 38 member 1)
- RPS29 (ribosomal protein S29)
- ERO1A (endoplasmic reticulum oxidoreductase 1 alpha)
- SAMD4A (sterile alpha motif domain containing 4A)
- TFPI2 (tissue factor pathway inhibitor 2)
- TPM4 (tropomyosin 4)
- SEMA3C (semaphorin 3C)
- FTH1 (ferritin heavy chain 1)
- SEMA3A (semaphorin 3A)
- RPL35A (ribosomal protein L35a)
- NEBL (nebulette)
- RPS19 (ribosomal protein S19)
- ERBIN (erbb2 interacting protein)
- TOP2A (DNA topoisomerase II alpha)
- RBM25 (RNA binding motif protein 25)
- EGFR (epidermal growth factor receptor)
- GRAMD1B (GRAM domain containing 1B)
- RPLP1 (ribosomal protein lateral stalk subunit P1)
- BIRC3 (baculoviral IAP repeat containing 3)
- GPRC5A (G protein-coupled receptor class C group 5 member A)
- MT2A (metallothionein 2A)
- DYNC1H1 (dynein cytoplasmic 1 heavy chain 1)
- NHSL1 (NHS like 1)
- POTEF (POTE ankyrin domain family member F)
- PTMA (prothymosin alpha)
- SLC2A3 (solute carrier family 2 member 3)
- PKM (pyruvate kinase M1/2)
- KPNB1 (karyopherin subunit beta 1)
- SYNE2 (spectrin repeat containing nuclear envelope protein 2)
- S100A11 (S100 calcium binding protein A11)
- CENPF (centromere protein F)
- MKI67 (marker of proliferation Ki-67)
- ETS1 (ETS proto-oncogene 1, transcription factor)
- SMC4 (structural maintenance of chromosomes 4)
- IER3 (immediate early response 3)
- HMGB1 (high mobility group box 1)
- SLC4A7 (solute carrier family 4 member 7)
- UPP1 (uridine phosphorylase 1)
- RAD51B (RAD51 paralog B)
- PNISR (PNN interacting serine and arginine rich protein)
- VDAC1 (voltage dependent anion channel 1)
- ZNF638 (zinc finger protein 638)
- SCD (stearoyl-CoA desaturase)
- ASAP2 (ArfGAP with SH3 domain, ankyrin repeat and PH domain 2)
- KLF6 (KLF transcription factor 6)
- USP34 (ubiquitin specific peptidase 34)
- CFLAR (CASP8 and FADD like apoptosis regulator)
- PCNX1 (pecanex 1)
- NAV3 (neuron navigator 3)
- ACTR2 (actin related protein 2)
- CENPE (centromere protein E)
- RASSF8 (Ras association domain family member 8)
- CBX3 (chromobox 3)
- MARK3 (microtubule affinity regulating kinase 3)
- SEMA4B (semaphorin 4B)
- PRKCE (protein kinase C epsilon)
- RPL36 (ribosomal protein L36)
- SLC25A37 (solute carrier family 25 member 37)
- WWOX (WW domain containing oxidoreductase)
- SNX14 (sorting nexin 14)
- IFITM3 (interferon induced transmembrane protein 3)
- CBX5 (chromobox 5)
- TAS2R14 (taste 2 receptor member 14)
- NEMF (nuclear export mediator factor)
- XRCC5 (X-ray repair cross complementing 5)
- AKAP10 (A-kinase anchoring protein 10)
- EIF2S2 (eukaryotic translation initiation factor 2 subunit beta)
- BHLHE40 (basic helix-loop-helix family member e40)
- TMSB10 (thymosin beta 10)
- ITSN1 (intersectin 1)
- DST (dystonin)
- HMGA1 (high mobility group AT-hook 1)
- BDP1 (BDP1 general transcription factor IIIB subunit)
- KTN1 (kinectin 1)
- RASAL2 (RAS protein activator like 2)
- RGS20 (regulator of G protein signaling 20)
- TAX1BP1 (Tax1 binding protein 1)
- MAP4K5 (mitogen-activated protein kinase kinase kinase kinase 5)
- KDM5B (lysine demethylase 5B)
- SRSF11 (serine and arginine rich splicing factor 11)
- RAN (RAN, member RAS oncogene family)
- DLG1 (discs large MAGUK scaffold protein 1)
- MARCKS (myristoylated alanine rich protein kinase C substrate)
- EIF5B (eukaryotic translation initiation factor 5B)
- RPL31 (ribosomal protein L31)
- CDCP1 (CUB domain containing protein 1)
- G2E3 (G2/M-phase specific E3 ubiquitin protein ligase)
- KHDRBS1 (KH RNA binding domain containing, signal transduction associated 1)
- DDX17 (DEAD-box helicase 17)
- CHD9 (chromodomain helicase DNA binding protein 9)
- NEGR1 (neuronal growth regulator 1)
- PDE8A (phosphodiesterase 8A)
- BRWD1 (bromodomain and WD repeat domain containing 1)
- RPL38 (ribosomal protein L38)
- RIN2 (Ras and Rab interactor 2)
- CITED2 (Cbp/p300 interacting transactivator with ED-rich tail 2)
